Gene list: HD-specific Set Of Genes (Cluster 3) PMID28499347
Species: Mus musculus
Database: Enrichr library HDSigDB Mouse 2021
Study: PMID:28499347
Set type: gene signatures collected for Huntington's disease research
Resource: https://www.hdinhd.org/

Genes (123):
Tmbim1, Grhpr, Mbd4, Cd63, Rras, Npy1r, Gstm7, Adm2, Gcdh, Doc2a, Rcn3, Fbxo36, Nrn1, Inpp5a, Sirt2, Txnip, Nop56, Rem2, Lrrc42, Capg, Ggct, Antkmt, Pwwp3a, Cenpa, Fndc5,
Camk1, Slc46a1, Slc29a1, E2f1, Nol4l, Rsph9, Praf2, Cpa2, Ip6k2, Dmkn, Lrrc20, Aagab, Pdp2, Mapk11, Cbx8, Ndrg4, Hexa, Hpca, Shisa2, Slc25a10, Kazald1, Trpt1, Hdac10, Unc119, Dgat1,
Nudt17, Acbd4, Retreg2, Mapk13, Gstm2, Ndufaf3, Afmid, Vegfb, Pccb, Pradc1, Pllp, Arrdc2, Tead2, Npepl1, Hspb6, Mtch1, Gsdma2, Acer2, Tnni2, Mif4gd, Abhd14b, Adhfe1, Ypel4, Limd2, Rab26,
Tepsin, Pbx2, Gprc5c, Myo1a, Wipi1, Arhgef26, Smpd5, Xkr5, Tmtc1, Arsa, Pou5f1, Pycr1, Efna4, Ccne1, Mrpl4, Jmjd8, Kcnab3, Ankrd54, Ssh3, Arhgef25, Pik3ip1, Kiss1r, Derl3, Itga7, Cd320,
Mob3a, Wnt10a, P2rx2, Cygb, Loxl3, Cybc1, Pnpo, Necab3, Ric8a, Clpp, Faap20, Twf2, Aldh3b1, Tm7sf2, Dok1, Chkb, Mapk12, Pced1a, Aldh3b2, Tmem38a, Bsg, Tnfsf13, Tmem139
